Organism: Rattus norvegicus
Source: Enrichr library TG GATES 2020 (part 1 of 2)
Set type: genes differentially expressed in rat or human cells and tissues after a compound
Resource: https://toxico.nibiohn.go.jp/english/

Genes (3429):
2610008E11Rikl, 4933427D14Rikl, 6430548M08Rikl, Aadac, Aadat, Aagab, Aamdc, Aass, Aatf, Abat, Abca1, Abca3, Abca5, Abca8a, Abcb11, Abcb1a, Abcb9, Abcc2, Abcc3, Abcc4, Abcc8, Abcc9, Abcd4, Abce1, Abcf1,
Abcf2, Abcf3, Abcg1, Abcg2, Abhd1, Abhd10, Abhd11, Abhd13, Abhd14b, Abhd4, Abhd8, Abi3bp, Abitram, Abl2, Ablim1, Ablim3, Abraxas2, Abt1, Acaca, Acacb, Acad10, Acadsb, Acat2, Acbd3, Acbd4,
Acbd6, Acin1, Ackr3, Ackr4, Ackr5, Acly, Aco2, Acot1, Acot13, Acot2, Acot3, Acot4, Acot7, Acox3, Acp1, Acp3, Acp5, Acsf2, Acsl1, Acsl3, Acsl5, Acss2, Acss3, Actl6a, Actr1a,
Actr5, Actr6, Actr8, Acvr1, Acy3, Adam15, Adam1a, Adam6, Adam8, Adamts12, Adamts7, Adamts9, Adar, Adcy10, Adcy6, Add3, Adgre1, Adgrf5, Adhfe1, Adk, Adm, Adprm, Adprs, Adra1b, Adrm1,
Adsl, Adss1, Aen, Aff4, Afg2a, Afg2b, Afg3l2, Afm, Afmid, Afp, Aftph, Aga, Agfg1, Agfg2, Agmo, Agpat5, Agtpbp1, Agtrap, Ahsa1, Aif1, Aifm2, Aig1, Aimp1, Aimp2, Ajuba,
Ak6, Akap1, Akap11, Akap12, Akap17a, Akap7, Akap8, Akap9, Akip1, Akirin1, Akr1b15, Akr1c1, Akr1c19, Akr1c3, Akr1c3l1, Akr1d1, Akr7a3, Akt1s1, Aktip, Alad, Alas1, Albfm1, Aldh1a1, Aldh1b1, Aldh1l2,
Aldh4a1, Aldh5a1, Aldh6a1, Aldh7a1, Aldoa, ALDR5, Alg1, Alg12, Alkbh1, Alkbh3, Ambra1, Amigo1, Ammecr1l, Amn1, Amotl1, Ampd2, Amz2, Anapc1, Anapc16, Anapc2, Anapc7, Angptl2, Angptl3, Angptl4, Angptl6,
Ank3, Ankh, Ankhd1, Ankrd13d, Ankrd16, Ankrd17, Ankrd42, Ankrd54, Anks3, Ano6, Ano7, Anp32b, Anpep, Antxr2, Anxa1, Anxa2, Anxa3, Anxa5, Anxa6, Anxa7, Aopep, Ap1g1, Ap1s2, Ap1s3, Ap3m2,
Ap4b1, Apbb2, Apbb3, Apex1, Api5, Aplnr, Aplp2, Apmap, Apob, Apobec1, Apol9a, Apon, Appbp2, Appl1, Appl2, Aprt, Aqp1, Aqp8, Araf, Arap2, Arb2a, Arf2, Arfgef1, Arfgef2, Por,
Arfrp1, Arhgap23, Arhgap24, Arhgap26, Arhgap35, Arhgdia, Arhgdib, Arhgef10l, Arhgef19, Arhgef26, Arhgef28, Arhgef37, Arid4b, Arih1, Arih2, Arl14ep, Arl15, Arl6, Arl6ip1, Arl6ip4, Arl8a, Armc7, Armc9, Armcx4, Arpin,
Arpp19, Arrdc3, Arsk, Asah2, Ascl2, Asf1a, Asf1b, Asgr2, Ash1l, Asl, Asns, Aspdh, Asph, Aspm, Asxl1, Asxl2, Atad3a, Atf7ip, Atg10, Atg12, Atg16l1, Atg2a, Atg4b, Atosa, Atp11a,
Atp11c, Atp1b1, Atp2a2, Atp2a3, Atp2b2, Atp6ap2, Atp6v0d1, Atp6v0e2, Atp6v1d, Atp8a1, Atp8b2, Atp9a, Atpsckmt, Atrn, Atrnl1, Atrx, Atxn3, Atxn7l1, Aurkb, Aurkc, Avil, Avpr1a, Awat1, Axl, Azin2,
B2m, B4galnt1, Babam2, Bace2, Bag3, Bahd1, Baiap2, Baiap2l1, Baz1a, Baz1b, Bbox1, Bbs4, Bbs5, Bbs7, Bbs9, Bcar3, Bcas3, Bche, Bckdha, Bckdhb, Bcl11b, Bcl2l1, Bcl2l2, Bcl3, Bclaf1,
Bclaf3, Bdh1, Bdp1, Bet1, Bfar, Bgn, Bhlhe40, Birc5, Bkgd, Blcap, Bloc1s2, Bltp3a, Blvra, Bmf, Bmp4, Bmp5, Bmp8a, Bms1, Bod1, Bola3, Bop1, Borcs8, Bphl, Bpnt1, Brat1,
Brd10, Brd4, Brf2, Brix1, Brpf3, Brwd3, Btaf1, Btbd10, Btbd2, Btbd3, Btd, Btg2, Btg3, Bub1, Bub1b, Bud23, Bysl, Bzw1, Bzw2, C10h16orf90, C10h5orf15, C12h12orf43, C17h7orf25, C18h18orf32, C18h5orf63,
C19h19orf53, C1h10orf88, C1h11orf24, C1h11orf58, C1h19orf12, C1h19orf33, C1h19orf48, C1qa, C1qbp, C1rl, C1S1, C20h6orf136, C2cd2l, C2h1orf52, C2h5orf22, C4bpa, C4bpb, C5h1orf210, C7h19orf25, C8a, C8b, Ca14, Ca2, Ca3, Ca5a,
Ca5b, Cables1, Cacna1d, Cacna1f, Cacul1, Cacybp, Cadm1, Cadps2, Calml4, Calr, Camk2d, Camkmt, Camlg, Camsap1, Camsap2, Camsap3, Camta1, Cand1, Canx, Capn10, Capn2, Capn7, Caprin1, Caprin2, Card10,
Carhsp1, Carm1, Cars2, Cask, Casp2, Casp6, Casp8ap2, Castor2, CAT4, Cav2, Cavin2, Cavin3, Cbfa2t2, Cbll1, CBM2, Cc2d1a, Cc2d1b, Cc2d2a, Ccar1, Ccdc107, Ccdc120, Ccdc125, Ccdc127, Ccdc134, Ccdc137,
Ccdc167, Ccdc174, Ccdc25, Ccdc34, Ccdc66, Ccdc80, Ccdc86, Ccdc93, Ccdc97, Ccdc9b, Ccl5, Ccl6, Ccna2, Ccnb1, Ccnb2, Ccnd1, Ccng1, Ccnk, Ccnt2, Ccnyl1, Ccpg1, Ccser2, Cct2, Cct3, Cct4,
Cct5, Cct6a, Cct7, Cct8, Cd14, Cd163, Cd1d1, Cd276, Cd2bp2, Cd302, Cd38, Cd47, Cd48, Cd5l, Cd82, Cd99l2, Cdc20, Cdc25a, Cdc25b, Cdc27, Cdc34, Cdc42ep3, Cdc42se1, Cdc50a, Cdc50b,
Cdc5l, Cdca2, Cdca3, Cdh2, Cdip1, Cdipt, Cdk11b, Cdk12, Cdk14, Cdk20, Cdk7, Cdk9, Cdkn1a, Cdkn1c, Cdkn2aip, Cdkn2c, Cdkn2d, Cdkn3, Cdo1, Cdpf1, Cdv3, Ceacam1, Cebpz, Cela1, Cemip,
Cenpe, Cenpf, Cenpm, Cenpq, Cenpv, Cenpw, Cep120, Cep152, Cep162, Cep164, Cep170b, Cep19, Cep250, Cep95, Cers2, Cers6, Ces1d, Ces1e, Cetn2, Cfd, Cfh, Cfhr1, Cfhr4, Cfi, Cflar,
CGCT, Cgnl1, Cgref1, Cgrrf1, Chac2, Chaf1a, Chchd5, Chd1l, Chd2, Chd9, Chdh, Cherp, Chkb, Chmp4c, Chn2, Chordc1, Chpf2, Chpt1, Chrd, Chtf8, Chuk, Ciao1, Ciao2b, Ciapin1, Cimap1b,
Cinp, Cipc, Cish, Cited2, Ciz1, Cks2, Clasp1, Clcc1, Clcf1, Clcn3, Clcn5, Clcn6, Cldn14, Cldn25, Clec14a, Clec4f, Clip2, Clk3, Clk4, Clock, Colq, Clybl, Cmss1, Cmtm3, Cmtm6,
Cmtr1, Cndp1, Cnnm2, Cnot1, Cnot11, Cnot4, Cnot9, Cnppd1, Coa5, Coa7, Cog1, Cog3, Cog6, Coil, Col13a1, Col14a1, Col18a1, Col1a1, Col1a2, Col4a2, Col5a1, Col5a2, Col6a1, Col6a2, Col6a3,
Col8a1, Colec12, Commd1, Commd10, Commd2, Commd3, Commd8, Copg1, Copg2, Cops5, Copz1, Copz2, Coq10a, Coq8a, Coro1c, Cotl1, Cox15, Cox18, Cox19, Cpap, Cpb2, Cped1, Cplane1, Cpn1, Cpne2,
Cpne8, Cpped1, Cpq, Cpsf2, Cpsf6, Cpsf7, Cpt1a, Cpt1b, Cpt2, Cpz, Crat, Crcp, Creb3, Creb3l3, Crebzf, Creg1, Creld2, Crem, Crip2, Crlf2, Crppa, Cryl1, Cryz, Csad, Csf1r,
Csgalnact1, Csnk1d, Csnk2a2, Cspp1, Csrp1, Csrp2, Cstf1, Cstf2, Cstf3, Ctdsp2, Ctdspl2, Cth, Ctla2a, Ctnnal1, Ctps1, Ctsa, Ctsc, Ctsf, Ctsh, Ctsl, Cttn, Ctu2, Cul1, Cul5, Cutc,
Cux1, Cwc22, Cwc25, Cxcl12, Cxcl13, Cxhxorf38, Cxxc1, Cxxc5, Cyb561d1, Cyb5b, Cyb5r3, Cybb, Cyfip2, Cyp1a1, Cyp1a2, Cyp26a1, Cyp26b1, Cyp27a1, Cyp2a2, Cyp2c23, Cyp2d3, Cyp2d4, Cyp2j3, Cyp2t1, Cyp39a1,
Cyp3a2, Cyp4a1, Cyp4a3, Cyp4a8, Cyp4b1, Cyp4f4, Cyp4f6, Cyp51, Cyp7a1, Cyria, Cyyr1, D2hgdh, Daam1, Dab2, Dag1, Dapk2, Dazap1, Dbi, Dcaf15, Dcaf8, Dchs1, Dclre1b, Dcp2, Dctn4, Dcxr,
Ddah1, Ddc, Ddhd1, Ddias, Ddit3, Ddit4, Ddx10, Ddx18, Ddx19b, Ddx20, Ddx21, Ddx27, Ddx28, Ddx31, Ddx39a, Ddx39b, Ddx46, Ddx49, Ddx50, Ddx51, Ddx52, Ddx54, Ddx56, Ddx59, Ddx6,
Dedd2, Def8, Degs1, Dennd1a, Dennd1b, Depdc1, Depdc1b, Deptor, Dera, Dffa, Dgcr8, Dgka, Dgkd, Dgkq, Dglucy, Dhfr, Dhrs13, Dhtkd1, Dhx16, Dhx30, Dhx35, Dhx36, Dhx38, Dhx57, Dhx8,
Dhx9, Diablo, Diaph3, Dicer1, Dimt1, Dio1, Dipk2a, Dis3l2, Dlgap1, Dlgap5, Dmgdh, Dmpk, Dnaaf5, Dnaaf9, Dnaja1, Dnaja2, Dnaja3, Dnajb1, Dnajb11, Dnajb2, Dnajc11, Dnajc12, Dnajc2, Dnajc21, Dnajc3,
Dnajc5, Dnajc7, Dnase1l3, Dnlz, Dnm1l, Dnttip1, Dock6, Dohh, Donson, Dop1a, Dot1l, Dpagt1, Dph1, Dph3, Dph5, Dph7, Dpp4, Dpp7, Dpp8, Dpt, Dpy19l1, Dpy19l3, Dpyd, Dpys, Dpysl2,
Drgx, Drosha, Dspp, Dstl1, Dtymk, Dus1l, Dusp6, Dut, Dym, Dync1h1, Dync2i1, Dynll2, DYNLT1A, Dynlt3, Dzip3, E2f5, E2f6, Eaf1, Ebna1bp2, Ecd, Ece1, Ech1, Echdc1, Echdc2, Echdc3,
Eci1, Eci3, Ecpas, Ect2, Edc3, Edc4, Edem1, Edem2, Edil3, Ednrb, Edrf1, Eef1akmt1, Eef1b2, Eef1d, Eef1e1, Eef2k, Eeig2, Efcab7, Efemp2, Efna1, Lbp, Eid2, Eif1ad, Eif2a, Eif2ak2,
Eif2b2, Eif2b3, Eif2b4, Eif2b5, Eif2d, Eif2s1, Eif2s2, Eif3a, Eif3b, Eif3c, Eif3d, Eif3g, EIF3J1, Eif3k, Eif3m, Eif4b, Eif4e3, Eif4ebp3, Eif4h, Eif6, Elac2, Elapor1, Ell2, Elovl5, Elovl6,
Elp1, Elp6, Emc6, Emc9, Emg1, Eml1, Eml4, Emp1, Enc1, Enox2, Enpp1, Enpp3, Entpd5, Eola1, Ep400, Epb41, Epb41l2, Epc1, Epcam, Epha2, Ephx1, Eppk1, Eprs1, Eps15l1, Eps8l2,
Ercc2, Ercc4, Ercc8, Erg28, Ergic3, Erlec1, Ero1a, Ero1b, Erp29, Erp44, Errfi1, Esf1, Esm1, Esr1, Esrra, Ess2, Etf1, Etfrf1, Ethe1, Ets2, Evl, Exd2, Exoc5, Exog, Exosc1,
Exosc2, Exosc7, Exosc8, Exosc9, Extl1, Ezh1, F12, F5, F9, Faap20, Fabp12, Fabp2, Fabp7, Fads1, Fads2, Fads3, Fahd2a, Fam110a, Fam117b, Fam120b, Fam135a, Fam13a, Fam13b, Fam13c, Fam149a,
Fam174c, Fam184a, Fam193a, Fam204a, Fam216a, Fam222b, Fam32a, Fam43a, Fam53b, Fam89a, Fam89b, Fam98a, Fars2, Farsa, Fasn, Fastkd2, Fastkd5, Fat1, Fat4, Faxdc2, Fbf1, Fbln5, Fbn1, Fbrsl1, Fbxl17l1,
Fbxl22, Fbxo21, Fbxo22, Fbxo30, Fbxo33, Fbxo45, Fbxo46, Fbxw17, Fcer1g, Fcna, Fcsk, Fdft1, Fdps, Fdx2, Fdxacb1, Fdxr, Fem1b, Fez2, Fga, Fgf21, Fggy, Fgl1, Fgl2, Fgr, Fhip1b,
Fhip2b, Fhit, Fhl1, Fig4, Filip1l, Fip1l1, Fitm2, Fkbp2, Fkbp5, Fkbp9, Fkbpl, Flad1, Flii, Flna, Flvcr2, Flywch1, Fmo1, Fmo2, Fmo4, Fnbp4, Fndc4, Fnta, Focad, Folr2, Foxa2,
Foxh1, Foxk2, Foxn3, Foxp1, Fpgs, Fpgt, Fra10ac1, Frat2, Frmd8, Frrs1, Frs2, Fsaf1, Fsd1l, Fstl1, Ftsj3, Fubp1, Fuca1, Fundc2, Fxn, Fxr1, Fxyd1, Fxyd2, Fxyd6, Fyb1, Fzd1,
G3bp2, Gabarapl1, Gadd45a, Gadd45b, Galk2, Galm, Galnt2, Gamt, Ganab, Gapvd1, Gar1, Gars1, Gart, Gas5, Gask1b, Gatb, Gatm, Gbgt1, Gbp7, Gcc2, Gcdh, Gcfc2, Gchfr, Gck, Gckr,
Gclc, Gclm, Gcn1, Gdap2, Gde1, Gdf15, Gemin4, Gemin5, Gemin6, Gemin7, Get1, Get4, Gfra3, Gfus, Gga1, Gga3, Ggcx, Ghitm, Ghrl, Gigyf2, Gimap5, Gin1, Giot1, Gjb2, Glb1,
Glcci1, Gldc, Glrx2, Glrx3, Gls2, Glyctk, GM13377, GM20498, GM4961, GM50478, GM7935, Gmfb, Gmppb, Gna14, Gnai2, Gnai3, Gngt2, Gnl2, Gnl3, Gnpat, Golga7, Golgb1, Golm1, Gorab, Gosr1,
Gpatch11, Gpatch2, Gpatch4, Gpc4, Gpld1, Gpm6a, Gpn2, Gpn3, Gpr108, Gpr146, Gpr155, Gpr68, Gprasp2, Gprasp3, Gpt, Gpt2, Gpx2, Gpx7, Gramd2b, Grb7, Greb1l, Grem2, Gria3, Gripap1, Grwd1,
Gsap, Gse1, Gsk3b, Gsr, Gss, Gsta3, Gstm3, Gstm4, Gstm7, Gsto1, Gstp3, Gstt1, Gstz1, Gtf2f1, Gtf2f2, Gtf2h1, Gtf3a, Gtf3c3, Gtf3c4, Gtpbp10, Gtpbp3, Gtpbp4, Gtse1, Gucd1, Gucy1a1,
Gucy1b1, Gucy1b2, Gulo, Gusb, Gyg1, Gypc, H2ax, H2az1, H2bc21, H3c1, H6pd, Hacd1, Hacd2, Hace1, Hagh, Hamp, Hapln3, Hars2, Haus4, Haus6, Hccs, Hcfc2, Hdc, Hddc3, Hdgfl3,
Hdhd3, Heatr1, Heatr3, Heatr4, Heatr5a, Heatr5b, Heatr6, Hebp2, Hectd1, Hectd2, Hectd4, Heg1, Helq, Herc2, Herpud1, Hes1, Hes6, Hexa, Hexb, Hexim1, Hfe, Hgd, Hgfac, Hgh1, Hgs,
Hhex, Hibadh, Hibch, Higd1a, Hinfp, Hint3, Hip1, Hlcs, Hltf, Hmces, Hmcn1, Hmgcr, Hmgcs1, Hmgxb3, Hmmr, Hmox1, Hnrnpa1, Hnrnpa2b1, Hnrnpa3, Hnrnpdl, Hnrnpf, Hnrnph1, Hnrnpl, Hnrnpu, Hoga1,
Hpgds, Hrk, Hs1bp3, Hsd11b1, Hsd11b2, Hsd17b10, Hsd17b12, Hsd17b6, Hsd17b7, Hsdl2, Hsf1, Hsp90ab1, Hsp90b1, Hspa13, Hspa4l, Hspa5, Hspb1, Hspb8, Hspbp1, Hsph1, Htatip2, Htra1, Huwe1, Hyal3, Hycc2,
Hyi, Hykk, Hyls1, Hyou1, Iah1, Iars1, Icam1, Icam2, Ice1, Icoslg, Id1, Id2, Idh2, Idi1, Ier3, Ifgga2l1, Ifi35, Ifi44, Ifitm1, Ifnar1, Ifrd1, Ifrd2, Ift122, Ift38, Ift52,
Ift54, Ift74, Ift81, Ift88, IGF1SL2, Igf2bp3, Igfals, Igfbp1, Igfbp4, Igfbp5, Ighmbp2, Igsf10, Il13ra2, Il1rap, Il33, Il36b, Il4r, Immp2l, Impact, Impdh2, Inhba, Inhbc, Inip, Ino80, Ino80e,
Inpp1, Inppl1, Insig1, Insig2, Ints2, Ints4, Ints6l, Ip6k2, Ipo11, Ipo13, Ipo4, Ipo5, Ipo7, Ipp, Iqcc, Iqgap2, Iqgap3, Iqub, Irak1, Irak1bp1, Irak2, Ireb2, Irs1, Irs2, Irs3,
Irx1, Isca1, Isg20, Islr, Isoc1, Isoc2a, Isoc2b, Itfg1, Itfg2, Itga6, Itga7, Itgal, Itgav, Itgb1bp1, Itgb2, Itih1, Itih2, Itm2b, Itpa, Itpk1, Itpr1, Itpr2, Itsn2, Ivd, Iws1,
Iyd, Jagn1, Jam2, Jam3, Jmjd6, Jmjd8, Josd1, Josd2, Jpt1, Jrk, Kansl3, Kat14, Kat2a, Kat2b, Kat7, Katna1, Kbtbd4, Kcmf1, Rerg, Elk3, Kctd20, Kctd5, Kdm2a, Kdm5a, Kdm5b,
Kdm6b, Kdm8, Kdsr, Keap1, Khdc4, Khdrbs1, Khdrbs3, Khk, Kiaa0040, Kiaa0232, Kiaa0586, Kif11, Kif16b, Kif20a, Kif21a, Kif22, Kif23, Kif3b, Kif5b, Kifc1, Klc1, Klf2, Klf9, Klhdc8a, Klhl2,
Klhl24, Klhl25, Klhl26, Klkb1, Kmo, Kmt2e, Kng2, Knstrn, Kpna4, Kpna6, Kpnb1, Krr1, Krt18, Krt79, Krt87, Krtcap2, Kti12, Ktn1, Kxd1, Kyat1, Kynu, L3hypdh, L3mbtl2, Lactb, Lama2,
Lama3, Lama5, Lamc1, Lamp2, Lap3, Large1, Lclat1, Lcmt1, Lcmt2, Ldaf1, Ldb2, Cdk1, Ldhd, Ldlr, Ldlrad3, Ldlrap1, Lect2, Lemd2, Leng1, Lepr, Letmd1, Lgals1, Lgals2, Lgals8, Lgals9,
Lgalsl, Lhfpl1, Lhpp, Lias, Lig4, Lime1, Limk2, Lin37, Lin7a, Lin7c, Lipc, Lix1l, Lman1, Lman2, Lmf1, Lmna, Lnpk, LOC100909491, LOC100909675, LOC100909928, LOC100910237, LOC100910424, LOC100910427, LOC100910558, LOC100910973,
LOC100911033, LOC100911038, LOC100911534, LOC100911553, LOC100911719, LOC100911806, LOC100912002, LOC100912031, LOC100912041, LOC100912167, LOC100913005, LOC102548046, LOC102549726, LOC102552343, LOC102552369, LOC102554026, LOC102554796, LOC102555377, LOC102555635, LOC102556004, LOC102557498, LOC257650, LOC501038, LOC684841, Lox,
Loxl1, Loxl2, Lpar6, Lpcat3, Lpgat1, Lpin1, Lrat, Lrba, Lrig3, Lrp1, Lrp10, Lrp2, Lrp3, Lrp5, Lrpap1, Lrpprc, Lrrc40, Lrrc41, Lrrc47, Lrrc8c, Lrrc8d, Lrrfip1, Lrsam1, Lrtm2, Lsg1,
Lss, Ltbp1, Ltbr, Lto1, Luc7l1, Luc7l3, Ly6e, Ly6i, Ly75, Ly86, Ly96, Lyar, Lypla1, Lyrm1, Lyrm2, Lysmd2, Lzic, Lztfl1, Macf1, Macrod1, Mad2l2, Maf1, Mafb, Maff, Mafg,
Mafk, Magee1, Magt1, Mak16, Mamdc2, Man1a1, Man1c1, Man2b1, Manba, Manf, Maob, Map2k6, Map3k20, Map3k4, Map7, Mapk1, Mapk8, Mapk8ip2, Mapre3, Marcks, Mars1, Masp2, Mast2, Mat1a, Mat2a,
Mat2b, Matr3, Mbd1, Mbd2, Mbd6, Mbl1, Mbnl3, Mccc1, Mccc2, Mcee, Mcf2l, Mcl1, Mcm3ap, Mcm7, Mcm9, Mcpt1, Mcrip2, Mcts2, Mdfic, Mdh1, Mdm2, Mdm4, Mdn1, Mdp1, Me3,
Mecp2, Med10, Med15, Med31, Med6, Med9, Mef2d, Meis2, Melk, Mest, Metrnl, Mettl13, Mettl15, Mettl16, Mettl22, Mettl2a, Mettl3, METTL7A1, Mettl9, MFAP1B, Mfn1, Mfsd12, Mgam, Mgll, Mgmt,
Mgst3, Mia3, Micall1, Micall2, Micu2, Mid1ip1, Midn, Mief1, Miga2, Mims2, Mindy3, MINDY4B-PS, Mios, Mipep, Mitd1, Mix23, Mki67, Mknk2, Mkrn2, Mlh3, Mllt1, Mllt10, Mllt3, Mmd2, Mme

Gene list: 24hr 2-nitrofluorene
